# CPC008 PC3 6H-vu0410183-2-10.0

Organism: Homo sapiens
Source: Enrichr library LINCS L1000 Chem Pert
Set type: genes differentially expressed after treatment with a drug or compound
Resource: https://clue.io/

Up-regulated or higher (37):
CDC27, NFATC3, NUDT21, COLGALT2, ZC3H7B, LILRA6, NTRK2, ACTG1, FAIM, GRN, TRIM13, CEP83, GRID2, APOE, GRM5, HSD17B11, APOA1, CD55, ADH5, EIF3M, ITCH, SLC27A3, CYP2W1, EPOR, DCAF11,
AURKA, BTD, SMYD3, ATP5F1D, DDX28, ATG9A, JPT2, SNCA, SIRT3, CLCNKB, AP2S1, UBE2C

Down-regulated or lower (9):
FBXO11, OXCT1, ABCG1, EML3, TUBB6, TMEM109, CHIC2, BABAM2, RAB11B
